BRD-A84174393_-666_MCF7_6.0_h_10.0_um
Homo sapiens, Harmonizome dataset LINCS L1000 CMAP Signatures of Differentially Expressed Genes for Small Molecules

Set type: small molecule perturbation
Association: gene-small molecule associations by differential expression of gene following small molecule perturbation
Measurement: gene expression by L1000 assay

Increased expression (9):
- 1060P11.3
- AKR1B10 (aldo-keto reductase family 1 member B10)
- COL15A1 (collagen type XV alpha 1 chain)
- COL6A2 (collagen type VI alpha 2 chain)
- H1-2 (H1.2 linker histone, cluster member)
- H2BC12L (H2B clustered histone 12 like)
- RRAS2 (RAS related 2)
- TTN (titin)
- ZBTB18 (zinc finger and BTB domain containing 18)

Decreased expression (12):
MT1HL1, DNAJB1, SPINK2, EPCAM, SELENOP, MEIS1, ZYX, AKAP12, EDNRA, MT1E, RRP12, NAV2
